Set: NU 7026
Species: Homo sapiens
Database: Harmonizome dataset DeepCoverMOA Drug Mechanisms of Action
Link: https://pubchem.ncbi.nlm.nih.gov/compound/9860529
Set type: drug perturbation
Association: gene-small molecule associations by differential expression of gene following small molecule perturbation
Measurement: protein expression by mass spectrometry

High expression (100):
- SBSN (suprabasin)
- FBXO46 (F-box protein 46)
- SAXO6 (stabilizer of axonemal microtubules 6)
- SLC41A1 (solute carrier family 41 member 1)
- NR1D2 (nuclear receptor subfamily 1 group D member 2)
- PLCB1 (phospholipase C beta 1)
- AGPAT4 (1-acylglycerol-3-phosphate O-acyltransferase 4)
- ZC3H6 (zinc finger CCCH-type containing 6)
- TNFRSF21 (TNF receptor superfamily member 21)
- PCMTD1 (protein-L-isoaspartate (D-aspartate) O-methyltransferase domain containing 1)
- DHRS2 (dehydrogenase/reductase 2)
- NRM (nurim)
- PDCD4 (programmed cell death 4)
- CFAP410 (cilia and flagella associated protein 410)
- RAP1B (RAP1B, member of RAS oncogene family)
- MYPOP (Myb related transcription factor, partner of profilin)
- CHST7 (carbohydrate sulfotransferase 7)
- TBX3 (T-box transcription factor 3)
- ZNF92 (zinc finger protein 92)
- DISP2 (dispatched RND transporter family member 2)
- SEMA6B (semaphorin 6B)
- SLC49A4 (solute carrier family 49 member 4)
- ATXN1 (ataxin 1)
- PLSCR1 (phospholipid scramblase 1)
- DUOX1 (dual oxidase 1)
- CCDC158 (coiled-coil domain containing 158)
- TREX1 (three prime repair exonuclease 1)
- ZBTB41 (zinc finger and BTB domain containing 41)
- ZNF839 (zinc finger protein 839)
- MANEAL (mannosidase endo-alpha like)
- ZBED6 (zinc finger BED-type containing 6)
- SMIM19 (small integral membrane protein 19)
- DCLRE1C (DNA cross-link repair 1C)
- WTIP (WT1 interacting protein)
- PDGFC (platelet derived growth factor C)
- DHRS1 (dehydrogenase/reductase 1)
- ODC1 (ornithine decarboxylase 1)
- DKK1 (dickkopf Wnt signaling pathway inhibitor 1)
- PDE7A (phosphodiesterase 7A)
- E4F1 (E4F transcription factor 1)
- ABHD15 (abhydrolase domain containing 15)
- ABLIM2 (actin binding LIM protein family member 2)
- DOLK (dolichol kinase)
- MCM9 (minichromosome maintenance 9 homologous recombination repair factor)
- MT2A (metallothionein 2A)
- ING5 (inhibitor of growth family member 5)
- NR2C1 (nuclear receptor subfamily 2 group C member 1)
- CST6 (cystatin E/M)
- ZDHHC2 (zDHHC palmitoyltransferase 2)
- SRD5A3 (steroid 5 alpha-reductase 3)
- ZNF740 (zinc finger protein 740)
- OGDHL (oxoglutarate dehydrogenase L)
- RAD51B (RAD51 paralog B)
- NRBP2 (nuclear receptor binding protein 2)
- MIS18BP1 (MIS18 binding protein 1)
- PXMP4 (peroxisomal membrane protein 4)
- CEP295 (centrosomal protein 295)
- RARA (retinoic acid receptor alpha)
- SGCE (sarcoglycan epsilon)
- RCE1 (Ras converting CAAX endopeptidase 1)
- ZMAT5 (zinc finger matrin-type 5)
- FAT4 (FAT atypical cadherin 4)
- SEMA3A (semaphorin 3A)
- NR1H2 (nuclear receptor subfamily 1 group H member 2)
- CACHD1 (cache domain containing 1)
- ZNF608 (zinc finger protein 608)
- FAM171B (family with sequence similarity 171 member B)
- MID2 (midline 2)
- ANKRD12 (ankyrin repeat domain 12)
- CLK4 (CDC like kinase 4)
- TNS2 (tensin 2)
- CEP78 (centrosomal protein 78)
- ZNF302 (zinc finger protein 302)
- DEPDC1 (DEP domain containing 1)
- COX16 (cytochrome c oxidase assembly factor COX16)
- RAB36 (RAB36, member RAS oncogene family)
- BLTP2 (bridge-like lipid transfer protein family member 2)
- MLXIPL (MLX interacting protein like)
- CCAR2 (cell cycle and apoptosis regulator 2)
- AASS (aminoadipate-semialdehyde synthase)
- ZNF594 (zinc finger protein 594)
- OTUD5 (OTU deubiquitinase 5)
- PTTG1 (PTTG1 regulator of sister chromatid separation, securin)
- ST13 (ST13 Hsp70 interacting protein)
- SLC30A3 (solute carrier family 30 member 3)
- ACTN3 (actinin alpha 3)
- NEIL3 (nei like DNA glycosylase 3)
- ALS2CL (ALS2 C-terminal like)
- FBXO17 (F-box protein 17)
- RNF167 (ring finger protein 167)
- SRR (serine racemase)
- TTC3 (tetratricopeptide repeat domain 3)
- NLRX1 (NLR family member X1)
- ZDHHC3 (zDHHC palmitoyltransferase 3)
- CDC42EP2 (CDC42 effector protein 2)
- ISYNA1 (inositol-3-phosphate synthase 1)
- CALCOCO1 (calcium binding and coiled-coil domain 1)
- CSNK1G2 (casein kinase 1 gamma 2)
- CEP57 (centrosomal protein 57)
- H3-3A (H3.3 histone A)

Low expression (99):
CELSR3 SEZ6L2 ABCB4 HIPK1 GPD1 MYH4 TRIM68 IFT70B CCDC9B TGDS ZBED2 PRF1 TMSB10 HMCN1 FAM13A FGF2 MPHOSPH9 GVINP1 CBR1 HSBP1 SLC2A3 NAP1L1 HHEX BORCS7 TSNARE1
SLC25A21 LCORL SESN2 RNF130 MYH15 FN1 TDG ZNF276 CCDC102A JAK2 TJAP1 NEU1 TRIM29 PGAP4 TNNC2 S100A14 NAT9 TNFRSF12A DDIT4 UBAP1 CPN1 PCNX1 AREG KLK6 MCFD2
WHAMM HYCC2 PRSS8 PDZD11 PCBD1 TPM1 HSPA1L SARAF GRHL1 FTH1 TTPAL TET2 ATF7 SEC14L1 TMEM41B TPM3 GEMIN6 JAK1 TOMM5 ZNF268 CHAC2 IGFN1 MAGEA12 CREG1 ARL15
BBS1 MIEN1 SPCS1 CDKN1C SPTA1 ZNF761 UBE2L6 KMT2B CERS5 NDFIP2 OSTM1 NCKAP5L CEBPB PFKFB4 ALG13 SYDE2 FRMD6 IFRD1 RAC2 ABCB8 CEP85L ACVR1 CALB2 FAM53C
